# HEV_60Day_None_GSE53731

Organism: Homo sapiens
Source: Harmonizome dataset GEO Signatures of Differentially Expressed Genes for Viral Infections
Set type: virus perturbation
Association: gene-virus associations by differential expression of gene following viral infection
Measurement: gene expression by microarray

Increased expression (300):
FOXP2, PALMD, COL20A1, PAK2, SLC67A2, RIPK1, RAN, XPO6, LAMP3, HLA-F-AS1, SLC12A7, HOOK2, SPECC1, XPNPEP3, NRG4, GLT8D1, CCDC171, TXNDC12, PLCB3, PDCD2, LOC283454, HLCS, IFNA4, RABEPK, HEPACAM,
BNC2, KBTBD11, APMAP, SLC22A17, CLBA1, NRXN3, CDCP1, LOC283788, OR1J2, ADAR, PIEZO1, RBPJL, SLCO1A2, PTGFRN, TRIM45, TK2, STAU1, VPS39, BUB3, CBX1, ASB13, GORASP2, DHX33, ADAMTS13, CYBB,
ATF7IP, UPP2, MYRIP, ABCA9, LOC100130175, ZNF763, HERC6, LAMA2, CTSH, SHQ1, TMIGD2, NMI, EVL, IGSF1, TGM1, SLIT2, RPL11, SIN3B, PIP4K2C, ABCG8, MUC3A, KLF8, DAP, TNFRSF19, HGSNAT,
RAVER2, ABCC1, BTF3, BCL11A, SPIB, ACSBG2, OSBPL2, ARHGEF5, CFAP100, TPCN1, CCDC51, THBS2, CCND2, PIAS3, PTTG1IP, LOC727930, NKAIN3, STX6, FEZ2, SZT2, NIN, KRTAP1-5, FAM216B, MYL6, MGAT4C,
SPTLC3, FYN, ARHGAP17, FECH, ARPC2, SIRT5, DLGAP2, ADAMTS1, ADAM3A, MSL1, ZNF875, HCRTR1, VTI1B, HERC5, LAIR2, CHERP, TCTN1, ACOT12, LOC100130353, ALG12, LOC338694, RBSN, CAPN5, OTX2-AS1, PCYOX1L,
LOC100507557, CD177, TLN2, MLLT6, GLO1, AADACL2, CTCF, KIAA1549L, BRWD1-AS1, FBXW4P1, LOC400748, FOXJ2, TTC21A, IFIH1, FOXE1, XPO5, CWC25, SPOCD1, BCL9, AGTR2, RHBDF2, DCUN1D3, HSPG2, RIN1, GJA10,
LIPJ, GNA12, CD5, ARL8A, SPRY4, TAF1C, SF3A3, GATAD2A, AKAP14, IL17F, COA1, RAB2B, PHRF1, LINC00528, TBC1D2B, TAP2, DCAF5, TMTC1, USP18, TLR10, ADGRG7, RNF185, NUP50, SMG5, C9orf78,
LOC100129029, NSD2, MT-CO2, RETREG1, MEGF10, LAMA3, MPEG1, PHOX2A, AP1G2, EYA3, IL17RD, ERLIN2, MORC2, HLA-A, CHTOP, ZNF440, ERVV-1, RORB, PRR22, SLC35F4, MALSU1, HBEGF, TRAM2, DEFB114, ZFP41,
ORC3, DNAI4, PCDH11Y, ZBED3-AS1, CCDC148-AS1, AICDA, TXK, BRAP, CNGA4, HLA-DRB5, SPOCK3, LINC00556, DNAH1, COL3A1, CNTN5, QSOX2, HELZ2, CDYL2, ABHD12B, PPIC, SP140, DRC7, MYOT, SLC25A37, CELF5,
LEKR1, SEC16A, UBE2N, IRF8, PDGFC, ZNF502, VIPR1, FBRSL1, CLEC2D, NPHP4, MBD6, BRS3, XYLB, IQCN, PARP9, SFT2D1, CLXN, EXT2, C2orf68, SLC26A8, TACC2, TRIM60, SIAE, MLXIPL, LOC100128993,
FCN2, TNS1, DSCAML1, BRIP1, PIGS, KCNA2, RBPMS, LTB4R, TPH2, JARID2, CIRBP, HEMGN, PWWP3B, POLR1HASP, GXYLT2, TIMM17A, CPSF3, DRC9, PARK7, C1QTNF3, CDH12, TSLP, CCDC60, CEP78, LOC100505718,
POU5F1P3, TMEM235, ZNF460, WDR55, ALMS1P1, REPS2, SUCO, CD207, FOLR3, HIVEP3, LOC339862, LPO, CACYBP, SIM2, CYP2E1, ZNF18, IFI6, CNOT10, CLLU1, LOC339666, ECD, DAO, EIF2AK2, CHAT, LOC90784

Decreased expression (300):
ETFBKMT, MIR600HG, HECW1, H2AC15, DUSP2, FRRS1L, CYBA, ITIH3, ETV1, LOC646762, ARL10, PLA2G2D, MUC20, ACP1, CLEC4D, SPATA31F2P, GABRA1, PCDHB17P, STK3, HSD17B12, CPA1, ISM1-AS1, GPR156, ATP13A4, ZFP1,
DNAH5, TMEM190, LOC441528, IQSEC3, LOC339807, SPG21, ADAM7, NIBAN3, PCDHGB6, BMP5, TAS2R45, IGSF10, MIR31HG, INVS, GRK4, DLX5, BFSP2, FHL5, IL1B, FLJ32955, GNG8, TTC22, FTH1, TMEM198, RALGAPA1,
CIBAR1-DT, RPS13, LOC100506882, LINC00113, KLHDC1, LRRC43, CACNA1E, SPATC1, LOC202181, PLCG2, KLHL34, PAX7, CGAS, PLIN2, KYAT1, PLXDC1, TNFRSF4, POLR2J2, POLN, CD19, MARCHF1, COL4A5, MYH15, PTCHD1, CATSPER2,
GRIA4, VGLL1, EPHA8, RHO, LOC219690, MASP2, FUT6, LOC100289045, AGER, NPFFR1, LINC00173, SH2D4B, SLC5A7, DBH, TMEM74, LOC100506469, C5orf15, DRD3, PRRX1, C20orf203, AK5, NKAIN4, PRR16, PARVG, GPR173,
GAD2, CADM2, SLC22A13, TXNDC2, POU2F1, MT3, PDLIM4, UEVLD, KCNAB1, MFSD6L, CTCFL, ADAM6, PURG, ACAN, TEX47, NEK8, ADAMTSL1, AGXT, LINC00593, F2RL2, TRGV7, LOC100130078, RGP1, UBE3D, ITGB6,
MMD2, SOX2, ZNF462, LINC00645, GPHA2, INPP4B, NXT2, SYNPR, AKNAD1, LOC554174, LOC158863, ZDHHC14, CCR5, BRI3, LILRA5, PREX2, RHAG, ENTHD1, FCHSD1, CADPS, PDZRN3, ENPEP, CER1, COL4A3, PDE6A,
LOC400548, PDE4C, TRPV5, KLHL6, NPEPL1, LINC01599, DYNLT5, KLK12, PIK3CG, STK32A, RPL9, PELO, EIF1AY, LINC00424, IGDCC3, MGC12916, GRIN3B, ZNF32-AS3, SYAP1, CLEC4C, RAPGEF4-AS1, SLC11A1, DENND2C, PDE10A, ACVR2B,
SPO11, SQSTM1, LOC100129198, PLA2G5, PHF7, ARHGEF1, ARMC1, ZCRB1, PDPN, ZNF212, SLC22A16, MIOX, CDC14B, ABCB5, ERVH-1, PLAAT2, ABCD3, PGM5-AS1, PM20D1, ZSCAN23, LOC149684, SLC6A17, FGF7P3, FBXO10, FLJ32742,
SH2D1B, BTNL9, PSEN1, PTPRB, TBR1, AMOT, TTLL2, IL9R, CD27, GSR, GPBAR1, LOC731157, JPH1, PLCB2, IGHM, HPDL, ANKRD19P, PIP5K1B, RAB2A, HAPLN1, PHF24, CCR9, ADAMTS5, SLC2A1-DT, DDX11L2,
SOX11, SDCCAG8, LINC00242, GRIA2, NODAL, ZMYND11, BTBD7, LOC100130654, EP400P1, DDN, ANKRD26P3, RHEB, GPD1, RLN2, RAPGEF3, LOC100506302, RPL21P2, PRLH, ZBTB8B, OR2M4, PPIA, DCN, KIAA1654, GRIN2B, LINC00244,
CCER1, KRABD2, BTG4, ZC3H7B, LOC286254, ZFC3H1, LINC00452, INO80C, DYNC1LI1, CCL19, XIRP1, TRIO, CLTC, DGCR7, PWRN1, SKAP2, PCDH10, EBF3, HSPA4, SOAT2, OR2H1, FLJ21408, ARHGEF15, ARHGEF12, SULT1C4,
NFATC4, TMC1, STARD13, DLX6, NDUFB4, ACSM1, ATP6V1G2, MCHR2, PDZD9, CALM2, TENM1, SUV39H2, TAS1R1, CLDN19, SLC16A8, COL22A1, MAML3, LOC283387, ZNF681, ERN2, CCDC190, SFI1, SAP18, GJB3, KLF12

Study: GSE53731
Link: http://www.ncbi.nlm.nih.gov/geo/query/acc.cgi?acc=GSE53731
